BRD-K55116708_-666_HA1E_6.0_h_10.0_um
Homo sapiens, Harmonizome dataset LINCS L1000 CMAP Signatures of Differentially Expressed Genes for Small Molecules

Set type: small molecule perturbation
Association: gene-small molecule associations by differential expression of gene following small molecule perturbation
Measurement: gene expression by L1000 assay

Increased expression (59):
- IL17RB (interleukin 17 receptor B)
- BPHL (biphenyl hydrolase like)
- QPCT (glutaminyl-peptide cyclotransferase)
- SLC1A3 (solute carrier family 1 member 3)
- MKNK1 (MAPK interacting serine/threonine kinase 1)
- SCG2 (secretogranin II)
- RGS2 (regulator of G protein signaling 2)
- NT5E (5'-nucleotidase ecto)
- MMP9 (matrix metallopeptidase 9)
- H2AC6 (H2A clustered histone 6)
- TPD52 (tumor protein D52)
- EGR1 (early growth response 1)
- CX3CL1 (C-X3-C motif chemokine ligand 1)
- STX1A (syntaxin 1A)
- S100A8 (S100 calcium binding protein A8)
- SERPINB1 (serpin family B member 1)
- PCSK1 (proprotein convertase subtilisin/kexin type 1)
- SLC29A1 (solute carrier family 29 member 1 (Augustine blood group))
- TNFAIP6 (TNF alpha induced protein 6)
- EMP1 (epithelial membrane protein 1)
- ANXA1 (annexin A1)
- GPC4 (glypican 4)
- CXCL8 (C-X-C motif chemokine ligand 8)
- ACKR3 (atypical chemokine receptor 3)
- CFB (complement factor B)
- SPRY1 (sprouty RTK signaling antagonist 1)
- TAGLN2 (transgelin 2)
- EPAS1 (endothelial PAS domain protein 1)
- CD24 (CD24 molecule)
- APBB2 (amyloid beta precursor protein binding family B member 2)
- RGCC (regulator of cell cycle)
- LMO3 (LIM domain only 3)
- INPP4B (inositol polyphosphate-4-phosphatase type II B)
- CLEC2B (C-type lectin domain family 2 member B)
- TNS3 (tensin 3)
- OLFML2A (olfactomedin like 2A)
- ALOX5AP (arachidonate 5-lipoxygenase activating protein)
- C3 (complement C3)
- LCN2 (lipocalin 2)
- MMP7 (matrix metallopeptidase 7)
- PTPRO (protein tyrosine phosphatase receptor type O)
- BBOX1 (gamma-butyrobetaine hydroxylase 1)
- RGS16 (regulator of G protein signaling 16)
- CHI3L1 (chitinase 3 like 1)
- BIK (BCL2 interacting killer)
- SOX9 (SRY-box transcription factor 9)
- NEDD9 (neural precursor cell expressed, developmentally down-regulated 9)
- CRABP2 (cellular retinoic acid binding protein 2)
- CXADR (CXADR cell adhesion molecule)
- SAT1 (spermidine/spermine N1-acetyltransferase 1)
- TUBB2A (tubulin beta 2A class IIa)
- RNF167 (ring finger protein 167)
- PLAU (plasminogen activator, urokinase)
- SLC11A2 (solute carrier family 11 member 2)
- NEBL (nebulette)
- CP (ceruloplasmin)
- AGAP1 (ArfGAP with GTPase domain, ankyrin repeat and PH domain 1)
- XIST (X inactive specific transcript)
- GRIA2 (glutamate ionotropic receptor AMPA type subunit 2)

Decreased expression (20):
- HOXA5 (homeobox A5)
- LBR (lamin B receptor)
- C7 (complement C7)
- CXCL12 (C-X-C motif chemokine ligand 12)
- EIF1AY (eukaryotic translation initiation factor 1A Y-linked)
- CBR3 (carbonyl reductase 3)
- FBXO21 (F-box protein 21)
- HOXC6 (homeobox C6)
- ZBTB18 (zinc finger and BTB domain containing 18)
- PPIF (peptidylprolyl isomerase F)
- TSPAN8 (tetraspanin 8)
- HOXB6 (homeobox B6)
- CARMIL1 (capping protein regulator and myosin 1 linker 1)
- QKI (QKI, KH domain containing RNA binding)
- CYP3A5 (cytochrome P450 family 3 subfamily A member 5)
- TIMM9 (translocase of inner mitochondrial membrane 9)
- 1060P11.3
- ACAT2 (acetyl-CoA acetyltransferase 2)
- BST2 (bone marrow stromal cell antigen 2)
- BAZ1A (bromodomain adjacent to zinc finger domain 1A)
